Tacrolimus-50 uM in DMSO-Rat-Primary rat hepatocytes-0.67d
Rattus norvegicus, Enrichr library DrugMatrix

Set type: genes differentially expressed in rat or human cells and tissues after a compound
Resource: https://ntp.niehs.nih.gov/drugmatrix/

Up-regulated or higher (284):
Ccl2, Fhl2, Slc35f5, Ddi2, Kmt5a, Emc3, Carhsp1, Fth1, Degs1, Eif5, Rab11fip5, Mrps18b, Anapc11, Atp6v0b, Lgals3, Isg20l1, Eif3a, Nme2, Odc1, Yipf5, Nudc, Rps19, Dgat2, Kmt2b, Rad23b,
Rab5if, Ldha, Nap1l1, Arl8b, Cycs, Rab6a, Gars1, Etf1, Sars1, Utp3, Ntmt1, Ubqln1, Oser1, Brd2, Zwint, Rnps1, Nme6, Sec22b, Ampd3, Lamp1, Atp2b1, Tprg1l, Iars1, Slpi, Erlin1,
Vdac2, Sf3b2, Wdfy1, Rpl6, Dusp5, Ap1ar, Gclm, Fen1, Asns, Trnt1, Myc, Prph, Rab5a, Rassf5, Tceal9, Ppp1r15a, Wdr77, Ipo4, Chtopl1, Akr1a1, Pitrm1, Chordc1, Eif4g2, Fosl1, Srxn1,
Casp4, Eif2s1, Cd63, Bri3, Sert1, Hspb8, Ctsl, Tpm4, Smad5, Hnrnpf, LOC103690178, Tcp1, LOC100912041, Rnh1, Zranb2, Eif4e2, Manf, Ptpn11, Arfgap3, Slc2a1, Bzw1, Cnppd1, Zfp219, Akr1b15, Gar1,
Osbp, Commd8, Gtpbp2, Pvr, Dnajc3, Araf, Dennd5a, Mrto4, Slc48a1, Map2k1, Trim35, Atp6v1f, Wars1, Klf9, Ccdc47, Paics, Secisbp2l, Slc7a5, Nupr1, Cdc42, Hmox1, Wbp2, Mthfd2, Sod2, Srsf5,
Dnajb9, Sdcbp, Txn1, Atp5mc1, Hspa5, Hbp1, Mat2b, Txnl4b, Atp6v1c1, Plk2, Maml3, Cipc, Glmp, Nqo1, Stmn1, Gpbp1, Nop58, Yae1, P4hb, Pum3, Atf3, Litaf, Dph3, Rps6, Btf3,
Gsta2, Pelo, Lmbrd1, Psma4, Tsc22d2, Lcn2, Ybx1, Rsad2, Spcs3, Gadd45a, Pdcd6, Adss2, Slc38a2, Nifk, Rbm8a, Pno1, Osgin1, G6pd, Aatf, Lamtor3, Ddx27, Adprs, Ppa1, Oasl, Tcp11l2,
Tecpr1, Zfp598, Slc31a2, Commd6, Serp1, Slc3a2, Lamp2, Timcc, RGD1563521, Vps11, Klc1, Armc10, Ube2j1, Cdkn1a, Dohh, Msmo1, Timm8a1, Eef1b2, Ammecr1l, Timm10, Tollip, Psme3, Fads3, Slc25a33, Rhog,
Ccng1, Ube2b, Gabarap, Rps3a, Grn, Akt2, Gpnmb, Gdf15, Hbs1l, Fam162a, Lars1, Plpp5, Pttg1ip, Atg101, Fcf1, Spsb1, C17h6orf62-ps1, Srm, Stk10, Ybx3, Lamtor1, Abcf2, Rcl1, Lrrfip2, Zeb1,
Hspa8, Cdv3l1, Rps5, P2ry2, Eif3g, Stbd1, Eif2s2, Nup153, Pdrg1, Gpat4, Yars1, Eif4ebp1, Chac1, Adm, Stip1, Klf4, Tuba1b, Acta1, Banf1, Haus8, Cd44, Desi2, Ran, Taldo1, Cnn3,
Mapk6, Pdcd2, Fbl, Gspt1, Jpt2, Dnase2b, Atp6ap2, Tmem11, Ube2z, Armcx3, Ifrd1, Psph, Tmbim6, Slc6a9, Wdr1, Ccdc86, Pmm2, Nsa2, Ubr5, Pcbp1, Klf6, Fkbp11, Hadhb, Bag3, RGD1565157,
Rpl12, Npm1, Rheb, Psmd4, Ube2g2, Med10, Wdr12, Dot1l, H1f0

Down-regulated or lower (316):
Tacr1 Cox7b Stmp1 Sdhb Atp5f1c Apoa5 Slc4a4 Cdh17 Anp32a Cldn3 Mal2 Ethe1 Serpina3c Gclc Lurap1l Dhrs1 RGD1564906 Tes Echs1 Tmem14c Apoa1 Ppfibp1 Abhd2 Prdx4 Psma1
Psme1 Irf7 Sptbn1 Ttn Bkgd Selenof Acadvl Churc1 Pfdn1 Nherf1 Cd302 Prelid1 Cp Eef2 Uqcrh Immt Ptgr1 Bsg Ldhal1 Gamt Psmb9 Pck1 Itm2c Tmem223 Ei24
F10 Urod Cavin3 Tsen34 Sod1 Vmp1 Pah Mpp1 Sar1b Fgb Akr7a3 Gstt3 Rab17 Ugt2b15 Pgam1 Mrpl16 Lcat Alb Trappc1 Dpp4 Plin3 Cd1d1 Nme3 Lgals3bp Ubl3
Hsd17b6 Apcs Snw1 Gda Plbd2 Dus1l Cyp2e1 Swi5 Mfge8 Copz1 Cisd1 Sub1 Tceal8 Ube2l6 Mgat4b Mgst1 Glul Adi1 Pigr C3 Rps11 Hp Cyp3a23-3a1 Serpina3n Proc
Tpt1 Apoa2 Prdx1 Agrn Cdh1 C2 Hmgn3 Acaa2 C4bpa Nlgn2 HSD3B Rida Ang Avpr1a Nipsnap3a Hnrnpm Micos10 Tspan3 Mgat1 Cyp4f6 Sec11a Pecr Slc16a3 Uqcrc2 Yipf1
Atp5mc2 Mtarc2 Cxcl9 Ephx1 Tagln2 Slc22a1 Cfi Snrpel1 Rnf5 S100a16 Palm2akap2 Serpina10 Nsdhl Tmem176a Cops9 Ndufb11 Lhpp Flna Ugp2 Tgm2 Calm3 Slc22a18 Ndufb8 Wbp1l Hcfc1r1
Selenow Khk Cpb2 Pkp2 Cyp2c6 Comt Hmgn1 Skap2 Plcg1 Tram1 Myadm Hsbp1 Cideb Acadl Ndufb10 Cfl1 Tmed9 Bcap31 Lamtor2 Pdcd6ip Mpc1 Tagln Ndufb5 Atp5mf Rpl39
Atp5pb Nrep Furin Fabp1 Tardbp Azgp1 Ostf1 LOC100910973 Myh9 Atp5mc3 Pkdcc Pon1 Selenbp1 Dram2 Ttc13 RGD1561181 Atp5f1a Plpp2 Rnpep Rab11a Manba Itih4 Clu Ak3 Tm4sf4
Cpn1 Itih3 Acaa1b Apoe Ebpl Mrpl28 Trap1 Rarres2 Hadh Popdc2 Mrfap1 Spp2 Rps20 Rbis Cnp Gc Egln3 Srd5a1 Hprt1 Atp5f1d Gbe1 Gnb1 Psma2 Cyb5a Lyplal1
Serpina3m Fads1 Gldc Msrb1 C13h1orf115 Dynll1 RGD1565889 Aldh3a2 Cxxc5 Adh1c Btg2 Hnrnpa1 Urah Rbp1 Lsr Dnpep Rnase4 F5 Lage3 Pfdn5 Sult1e1 Map2k5 Stap2 Selenop C9
Pnp Stat3 Cyp3a18 Decr1 G3bp2 Insig2 Rbbp7 Prdx2 Pdlim1 Egln1 UGT1A6 Tmem50a Psmb10 Tmem205 Acadm Tubb4b C4bpb Slc39a4 Cope Calm2 Pacsin3 Col18a1 Sh3bgr Sc5d A2m
Rnf128 Bola1 Mif Gstm1 Ca3 Cpne3 Rnls Slc40a1 Apoc1 Pgrmc1 Mrps33 Ndufa3 LOC100125365 Wsb2 Abcb11 Serping1 Gusb Hrg Psme2 Auh Cyp2c22 Mrps12 Vtn Asgr1 Ola1
Nedd4 Snx3 Anxa5 Vps9d1 C1s Orm1 Nedd8 Cidea Rpsa Glod5 Usp5 Mrpl18 Tmem134 Cr1l Alg5 Adtrp
